PRDM16 DEPLETION MOUSE GSE35011 CREEDSID GENE 487 DOWN
Mus musculus (genes given as human orthologs), ChEA3 benchmark signatures

Content: genes that go down after a single transcription factor is knocked out, knocked down or overexpressed (GEO study)

Genes (306):
ABCA1, ABHD5, ACAA2, ACAD11, ACADL, ACADM, ACAT1, ACAT2, ACLY, ACO1, ACO2, ACOX1, ACSL1, ACSS2, ADH1A, ADIG, ADIPOQ, ADIPOR2, AK2, ALDH6A1, AOC3, AP3S1, APOC1, APOD, APOE,
ATP5F1A, ATP5F1B, ATP5F1C, ATP5F1E, ATP5MF, ATP5MK, ATP5PD, ATP5PF, ATP5PO, ATP6V0E1, BCAP31, BSCL2, BST2, BTG1, C3, C4B, CALM2, CAT, CAV1, CAV2, CAVIN2, CCN5, CD302, CD36, CDKN2C,
CDO1, CEBPA, CFD, CHCHD10, CHCHD2, CHPT1, CIDEC, CLEC2D, CMPK1, COPS9, COX14, COX19, COX4I1, COX5A, COX5B, COX6A1, COX6B1, COX6C, COX7A2, COX8A, COXFA4, CS, CST3, CSTB, CTSB,
CTSD, CTSL, CTSS, CYB5A, CYB5B, CYC1, CYCS, DAZAP2, DBI, DDX3X, DECR1, DGAT2, DHRS7, DLD, DNAJC15, DPT, DRAM1, ECH1, ECHDC1, ECHS1, ECI1, EDF1, ELL2, ELOVL5, EMC2,
EPHX2, ETFA, ETFB, FABP4, FABP5, FAH, FASN, FDPS, FLNB, FXYD1, G0S2, GAS6, GCSH, GHITM, GHR, GINM1, GLUL, GM2A, GNG5, GPAM, GPD1, GPX1, GPX4, GRB14, GRINA,
GSN, GSTZ1, GYG1, H3-3A, H4C3, H4C8, HACD2, HADH, HADHB, HEBP1, HEXA, HIBADH, HIGD1C, HIGD2A, HMGCS1, HSBP1, HSD17B12, HSD17B4, IDH1, IDH3B, IDH3G, IGF1, IGFBP6, IRS1, ISCU,
LAMP1, LAMTOR1, LGALS3, LGALS3BP, LGALSL, LILRB4, LMO4, LPCAT3, LPGAT1, LPL, LRG1, LRRC58, LTC4S, MCCC1, MCFD2, MDH1, ME1, MGLL, MGP, MGST1, MKNK2, MMD, MMP12, MPC1, MPC2,
MRPL12, MRPL27, MRPL30, MRPL39, MRPS14, MRPS6, MSMO1, MSRB1, MTARC2, MTCH2, NABP1, NDUFA1, NDUFA12, NDUFA13, NDUFA2, NDUFA3, NDUFA6, NDUFA7, NDUFA9, NDUFAB1, NDUFB11, NDUFB3, NDUFB4, NDUFB5, NDUFB6,
NDUFB8, NDUFB9, NDUFC1, NDUFC2, NDUFS2, NDUFS3, NDUFS5, NDUFS6, NDUFS7, NDUFS8, NDUFV1, NDUFV2, NDUFV3, NME1, NNMT, NPC2, NPTN, NSDHL, NUDT7, OAZ1, OGN, ORM1, ORMDL3, OXCT1, PABPC1,
PANK3, PCCA, PCOLCE2, PDCD4, PDHA1, PDHB, PEBP1, PGD, PHLDA3, PLAAT3, PLIN2, PLOD2, PNPLA2, PNPLA8, POMP, PPARG, PPP2R5A, PRDX3, PRNP, PRXL2B, PSAP, PSMA5, PSMB5, PSMB8, PSMB9,
PSME1, PSME2, QDPR, RBP4, REEP5, RETN, RGCC, RGS2, ROMO1, RPL39, RPL39L, RRAS, S100A10, S100A4, SC5D, SCP2, SDHA, SDHB, SELENOP, SERPING1, SH3BGRL, SLC16A1, SLC25A3, SNCG, SOD2,
SORBS1, SPTSSA, SQSTM1, SREBF1, STEAP4, SUCLA2, SUCLG1, TALDO1, TAX1BP3, TECR, TGM2, THBS1, THRSP, TIMM8B, TKT, TLCD2, TMEM147, TOB1, TPI1, TSPAN3, TSPO, TUBA1A, UBD, UQCR10, UQCR11,
UQCRB, UQCRC2, UQCRFS1, UQCRH, VTI1B, ZBED5
